# CPC003 HCC515 24H-lasalocid sodium salt-10.0

Organism: Homo sapiens
Source: Enrichr library LINCS L1000 Chem Pert
Set type: genes differentially expressed after treatment with a drug or compound
Resource: https://clue.io/

Up-regulated or higher (118):
- ADCY2 (adenylate cyclase 2)
- AKR1C2 (aldo-keto reductase family 1 member C2)
- ASMT (acetylserotonin O-methyltransferase)
- ASRGL1 (asparaginase and isoaspartyl peptidase 1)
- ATP11B (ATPase phospholipid transporting 11B (putative))
- ATXN10 (ataxin 10)
- BCR (BCR activator of RhoGEF and GTPase)
- BIRC2 (baculoviral IAP repeat containing 2)
- BUB1 (BUB1 mitotic checkpoint serine/threonine kinase)
- C5 (complement C5)
- CALM1 (calmodulin 1)
- CAV2 (caveolin 2)
- CAV3 (caveolin 3)
- CBFA2T2 (CBFA2/RUNX1 partner transcriptional co-repressor 2)
- CBLL1 (Cbl proto-oncogene like 1)
- CCDC87 (coiled-coil domain containing 87)
- CCL25 (C-C motif chemokine ligand 25)
- CCNA2 (cyclin A2)
- CCP110 (centriolar coiled-coil protein 110)
- CD300C (CD300c molecule)
- CDH3 (cadherin 3)
- CDHR1 (cadherin related family member 1)
- CDK12 (cyclin dependent kinase 12)
- CDKL1 (cyclin dependent kinase like 1)
- CELSR3 (cadherin EGF LAG seven-pass G-type receptor 3)
- CEP76 (centrosomal protein 76)
- CFP (complement factor properdin)
- CHEK1 (checkpoint kinase 1)
- CHEK2 (checkpoint kinase 2)
- CLCN7 (Cl-/H+ antiporter 7)
- COLGALT2 (collagen beta(1-O)galactosyltransferase 2)
- COPS7A (COP9 signalosome subunit 7A)
- CORIN (corin, serine peptidase)
- CPD (carboxypeptidase D)
- CRBN (cereblon)
- CRISP1 (cysteine rich secretory protein 1)
- CYP2W1 (cytochrome P450 family 2 subfamily W member 1)
- DBH (dopamine beta-hydroxylase)
- DCAF10 (DDB1 and CUL4 associated factor 10)
- DCUN1D4 (defective in cullin neddylation 1 domain containing 4)
- DENND2D (DENN domain containing 2D)
- DHRS7 (dehydrogenase/reductase 7)
- DIO3 (iodothyronine deiodinase 3)
- DNAH9 (dynein axonemal heavy chain 9)
- DNAJB1 (DnaJ heat shock protein family (Hsp40) member B1)
- DNMT3L (DNA methyltransferase 3 like)
- DRD2 (dopamine receptor D2)
- DSG2 (desmoglein 2)
- DTX3 (deltex E3 ubiquitin ligase 3)
- EDA2R (ectodysplasin A2 receptor)
- ELAVL1 (ELAV like RNA binding protein 1)
- ENPEP (glutamyl aminopeptidase)
- ERBIN (erbb2 interacting protein)
- ERLIN1 (ER lipid raft associated 1)
- ESR2 (estrogen receptor 2)
- ETV2 (ETS variant transcription factor 2)
- EZH1 (enhancer of zeste 1 polycomb repressive complex 2 subunit)
- FDFT1 (farnesyl-diphosphate farnesyltransferase 1)
- FNDC3B (fibronectin type III domain containing 3B)
- FOXE1 (forkhead box E1)
- FSCN1 (fascin actin-bundling protein 1)
- GABBR2 (gamma-aminobutyric acid type B receptor subunit 2)
- GATD3 (glutamine amidotransferase class 1 domain containing 3)
- GCFC2 (GC-rich sequence DNA-binding factor 2)
- GHR (growth hormone receptor)
- GINS1 (GINS complex subunit 1)
- GRN (granulin precursor)
- GSTT1 (glutathione S-transferase theta 1)
- GTF2H3 (general transcription factor IIH subunit 3)
- GUF1 (GTP binding elongation factor GUF1)
- HDAC5 (histone deacetylase 5)
- HHEX (hematopoietically expressed homeobox)
- HPRT1 (hypoxanthine phosphoribosyltransferase 1)
- HSBP1 (heat shock factor binding protein 1)
- IGLV2-23 (immunoglobulin lambda variable 2-23)
- IGSF3 (immunoglobulin superfamily member 3)
- ITFG2 (integrin alpha FG-GAP repeat containing 2)
- JPT2 (Jupiter microtubule associated homolog 2)
- KBTBD11 (kelch repeat and BTB domain containing 11)
- KLHDC2 (kelch domain containing 2)
- LMO4 (LIM domain only 4)
- MRM2 (mitochondrial rRNA methyltransferase 2)
- MTMR7 (myotubularin related protein 7)
- NOTCH1 (notch receptor 1)
- NPEPL1 (aminopeptidase like 1)
- NQO2 (N-ribosyldihydronicotinamide:quinone dehydrogenase 2)
- NRG1 (neuregulin 1)
- PAX4 (paired box 4)
- PGM1 (phosphoglucomutase 1)
- PLCE1 (phospholipase C epsilon 1)
- PLXNA1 (plexin A1)
- POLE2 (DNA polymerase epsilon 2, accessory subunit)
- PPP1R17 (protein phosphatase 1 regulatory subunit 17)
- PPP2R5D (protein phosphatase 2 regulatory subunit B'delta)
- PRAME (PRAME nuclear receptor transcriptional regulator)
- RAD50 (RAD50 double strand break repair protein)
- RFPL2 (ret finger protein like 2)
- RGS5 (regulator of G protein signaling 5)
- RHOV (ras homolog family member V)
- RPA1 (replication protein A1)
- RPL18 (ribosomal protein L18)
- RPS6 (ribosomal protein S6)
- RREB1 (ras responsive element binding protein 1)
- RTN3 (reticulon 3)
- SDHAF3 (succinate dehydrogenase complex assembly factor 3)
- SLC27A3 (solute carrier family 27 member 3)
- SLC3A2 (solute carrier family 3 member 2)
- STIMATE (STIM activating enhancer)
- STXBP2 (syntaxin binding protein 2)
- SYK (spleen associated tyrosine kinase)
- TAX1BP1 (Tax1 binding protein 1)
- THAP11 (THAP domain containing 11)
- TIGAR (TP53 induced glycolysis regulatory phosphatase)
- TRAPPC3 (trafficking protein particle complex subunit 3)
- TRIM13 (tripartite motif containing 13)
- TRMO (tRNA methyltransferase O)
- VCL (vinculin)
- VWA7 (von Willebrand factor A domain containing 7)

Down-regulated or lower (112):
- CCND2 (cyclin D2)
- SLITRK2 (SLIT and NTRK like family member 2)
- ATP5MJ (ATP synthase membrane subunit j)
- CHD9 (chromodomain helicase DNA binding protein 9)
- DTNB (dystrobrevin beta)
- AKR1C1 (aldo-keto reductase family 1 member C1)
- GAPVD1 (GTPase activating protein and VPS9 domains 1)
- AMD1 (adenosylmethionine decarboxylase 1)
- APAF1 (apoptotic peptidase activating factor 1)
- CDK16 (cyclin dependent kinase 16)
- DDX27 (DEAD-box helicase 27)
- GABRG2 (gamma-aminobutyric acid type A receptor subunit gamma2)
- DRD1 (dopamine receptor D1)
- CIB2 (calcium and integrin binding family member 2)
- NRTN (neurturin)
- ACOT7 (acyl-CoA thioesterase 7)
- NEU2 (neuraminidase 2)
- ATXN2 (ataxin 2)
- PSMA7 (proteasome 20S subunit alpha 7)
- GUCY1A2 (guanylate cyclase 1 soluble subunit alpha 2)
- PDE4DIP (phosphodiesterase 4D interacting protein)
- COMT (catechol-O-methyltransferase)
- BCAT2 (branched chain amino acid transaminase 2)
- IL1R1 (interleukin 1 receptor type 1)
- ATP9A (ATPase phospholipid transporting 9A)
- TCERG1 (transcription elongation regulator 1)
- GAS7 (growth arrest specific 7)
- ADI1 (acireductone dioxygenase 1)
- ICMT (isoprenylcysteine carboxyl methyltransferase)
- ACTB (actin beta)
- CAPN1 (calpain 1)
- EGFR (epidermal growth factor receptor)
- ESRRA (estrogen related receptor alpha)
- CAPRIN2 (caprin family member 2)
- CMAS (cytidine monophosphate N-acetylneuraminic acid synthetase)
- FERMT2 (FERM domain containing kindlin 2)
- KDELR2 (KDEL endoplasmic reticulum protein retention receptor 2)
- ASB1 (ankyrin repeat and SOCS box containing 1)
- ADGRA2 (adhesion G protein-coupled receptor A2)
- NRIP1 (nuclear receptor interacting protein 1)
- PAFAH1B3 (platelet activating factor acetylhydrolase 1b catalytic subunit 3)
- HSPA1A (heat shock protein family A (Hsp70) member 1A)
- BACH1 (BTB domain and CNC homolog 1)
- PPP1R13B (protein phosphatase 1 regulatory subunit 13B)
- CDYL (chromodomain Y like)
- FN1 (fibronectin 1)
- FOLH1 (folate hydrolase 1)
- ARAP3 (ArfGAP with RhoGAP domain, ankyrin repeat and PH domain 3)
- BRAP (BRCA1 associated protein)
- HPCAL4 (hippocalcin like 4)
- ADAM17 (ADAM metallopeptidase domain 17)
- CAPNS1 (calpain small subunit 1)
- PPWD1 (peptidylprolyl isomerase domain and WD repeat containing 1)
- NR3C1 (nuclear receptor subfamily 3 group C member 1)
- NOLC1 (nucleolar and coiled-body phosphoprotein 1)
- OXCT1 (3-oxoacid CoA-transferase 1)
- CCDC40 (coiled-coil domain 40 molecular ruler complex subunit)
- SMNDC1 (survival motor neuron domain containing 1)
- NFIB (nuclear factor I B)
- HTR3A (5-hydroxytryptamine receptor 3A)
- ASB8 (ankyrin repeat and SOCS box containing 8)
- ATP6V1D (ATPase H+ transporting V1 subunit D)
- ADCK2 (aarF domain containing kinase 2)
- PUM2 (pumilio RNA binding family member 2)
- GMIP (GEM interacting protein)
- CDKL5 (cyclin dependent kinase like 5)
- GFI1B (growth factor independent 1B transcriptional repressor)
- IKBKE (inhibitor of nuclear factor kappa B kinase subunit epsilon)
- BABAM2 (BRISC and BRCA1 A complex member 2)
- ZC2HC1C (zinc finger C2HC-type containing 1C)
- ANXA5 (annexin A5)
- H2AC8 (H2A clustered histone 8)
- ADGRE3 (adhesion G protein-coupled receptor E3)
- HCN2 (hyperpolarization activated cyclic nucleotide gated potassium and sodium channel 2)
- ARL3 (ARF like GTPase 3)
- CES3 (carboxylesterase 3)
- ALDH3A1 (aldehyde dehydrogenase 3 family member A1)
- COL11A2 (collagen type XI alpha 2 chain)
- FRAT2 (FRAT regulator of Wnt signaling pathway 2)
- BCL6 (BCL6 transcription repressor)
- EID1 (EP300 interacting inhibitor of differentiation 1)
- AFF1 (ALF transcription elongation factor 1)
- NFX1 (nuclear transcription factor, X-box binding 1)
- ADAMTS7 (ADAM metallopeptidase with thrombospondin type 1 motif 7)
- FXYD3 (FXYD domain containing ion transport regulator 3)
- EED (embryonic ectoderm development)
- CAPRIN1 (cell cycle associated protein 1)
- GPX7 (glutathione peroxidase 7)
- SACK1E (scaffolding CK1 anchoring protein E)
- STAT5B (signal transducer and activator of transcription 5B)
- GDF2 (growth differentiation factor 2)
- DAXX (death domain associated protein)
- PPIG (peptidylprolyl isomerase G)
- ALOX12 (arachidonate 12-lipoxygenase, 12S type)
- PIGF (phosphatidylinositol glycan anchor biosynthesis class F)
- DCAKD (dephospho-CoA kinase domain containing)
- CIAO3 (cytosolic iron-sulfur assembly component 3)
- RASA1 (RAS p21 protein activator 1)
- H2AC6 (H2A clustered histone 6)
- AHCYL2 (adenosylhomocysteinase like 2)
- TBC1D16 (TBC1 domain family member 16)
- AKTIP (AKT interacting protein)
- ITGB4 (integrin subunit beta 4)
- DCPS (decapping enzyme, scavenger)
- DNAAF1 (dynein axonemal assembly factor 1)
- CEP85 (centrosomal protein 85)
- DUSP3 (dual specificity phosphatase 3)
- PTPRC (protein tyrosine phosphatase receptor type C)
- ACTA1 (actin alpha 1, skeletal muscle)
- CAMK2G (calcium/calmodulin dependent protein kinase II gamma)
- ATP8B2 (ATPase phospholipid transporting 8B2)
- FAM53B (family with sequence similarity 53 member B)
